FHL1
Homo sapiens, CM4AI KOLF21J CRISPRi Gene Perturbation Atlas, Harmonizome

Up-regulated genes (223):
AADACL4, ABHD16B, ACE2, ADAM29, ADAMTS9, ADD2, ADH6, ADRB1, AFM, AIFM3, AKAP3, AKR1C3, AMER3, ANAPC13, APOC4, APOH, ARHGAP9, ATP4B, AXDND1, BHLHE40, BTG3, BTN3A2, BTNL8, BTNL9, C19orf38,
C1QL2, C3orf38, CA7, CAAP1, CAPS, CBLIF, CCDC83, CCR8, CD1C, CDK20, CFAP100, CFAP276, CFAP299, CFAP47, CFHR3, CLC, CLDN18, CLEC7A, CNGB1, CNMD, COX7A2, COX7B2, CPA2, CRCP, CRNKL1,
CXCL2, CYP3A43, DAO, DBX2, DCAF12L2, DCSTAMP, DDTL, DEFB109B, DENND3, DKK1, DLK2, DNAH2, DPP6, DRP2, DSG1, DUSP13B, DUSP26, DYNAP, ECHDC2, EFCAB12, EIF2S3B, ELP6, ENPP2, ENTHD1, EPHX4,
ETV7, EXO1, FAM167A, FAM78A, FARP2, FBLN7, FBXL17, FCMR, FGF9, GDPD3, GFRAL, GFY, GOLGA8H, GPR20, GPR61, GPR85, GYPB, H1-1, H2AC15, H3-7, HCN2, HHEX, HMX2, HPGD, HRH4,
HSPB6, HTD2, INPP5E, IRF7, KCNA2, KCNV1, KLRK1, KRTAP5-9, LILRB3, LIMA1, LMOD3, LNX2, LRRC56, MAL2, MAOB, MESP1, MKRN2OS, MMP1, MOCS1, MPL, MPZL2, MROH9, MUSK, MYF5, MYH11,
MYO1D, MZB1, NAA38, NBEAL1, NBPF20, NCCRP1, NPHP1, NPNT, NR0B1, NRL, NRSN1, NT5C1A, NWD1, OCSTAMP, OR2F1, OR2I1, OSGIN1, OXT, P2RY10, PABPC4L, PBX3, PCDH12, PCDHA8, PGK1, PIP4P1,
PITX2, PLA2G2C, PLA2G5, PLAAT1, PLCH2, POPDC2, PPP1R12A, PRAP1, PRDM16, PRPH2, PRSS57, PSMG4, PTPN22, PTPN7, RAB44, RBPJL, RDH16, RFPL2, RGR, RPL23, RPL3L, RSPO3, S100Z, SCN2B, SCN3A,
SELL, SERTM1, SFTPD, SFXN3, SLC10A5, SLC22A13, SLC23A3, SLC25A15, SLC26A1, SLC26A3, SLC35D4, SLC6A7, SLITRK3, SMTNL1, SOX7, SP6, SPDYE16, SPDYE9, SPOCK2, TAF4, TAS2R41, TDP2, TEX101, TGM1, TMEM215,
TMEM52B, TMEM86B, TMEM91, TPPP, TPPP2, TPTE, TRIM31, TRPA1, TSGA13, TSPO2, TTC4, TUBB8, TXNDC17, UNC45A, VPS45, WDR55, WFDC11, WFDC6, ZDHHC5, ZEB2, ZMYND10, ZNF541, ZNF879
